Set: Lipoic acid_PANC-1
Species: Homo sapiens
Database: Harmonizome dataset Tahoe Therapeutics Tahoe 100M Perturbation Atlas
Description: Lipoic acid perturbation in PANC-1 cell line (Tahoe Therapeutics)
Set type: drug perturbation
Association: gene-drug perturbation associations by differential expression of gene following drug perturbation
Measurement: gene expression by RNA-seq

Increased expression (100):
ZFP36 HSP90AA1 APLP2 SERPINE1 AKT2 ANKRD11 FNDC3B RPS12 KTN1 PCBP2 ASPH RPS2 YBX1 RPS3 SEPTIN9 SAMD4B HSPA9 MT2A NPM1 PABPC1 HUWE1 AKAP12 BRD2 JMJD1C DNAJC5
UACA PLOD2 RPS8 MSN WWTR1 VEGFA TPM3 NCOR2 SET SLK LDHA CENPF FTH1 SFPQ EEF1G VMP1 EGR1 FTL TBC1D8 RPL37A NFE2L1 B2M CCDC88A EEF1A1 FOSL1
MYH9 RTN4 EEF2 CSNK1A1 ZNF146 HIVEP2 PTEN RPS6 STAT1 BIRC2 EIF2AK2 RPS4X ZSWIM6 EIF4G2 HDAC9 LUC7L3 PHLDA1 ACTR3 TXNRD1 SESN2 RPS17 STC2 NRDC NFAT5 ERBIN
BAG6 ITGAV EIF4G1 WNK1 GPRC5A POTEF MYADM UTRN P4HA1 GOLGB1 RPL21 L1CAM HNRNPA1 DSCAM HNRNPH3 PPFIBP1 OPTN PTK2 SRRM2 NCKAP1 AKAP13 FXR1 RPL9 MAP3K10 RPL3

Decreased expression (100):
- VIM (vimentin)
- AHNAK (AHNAK nucleoprotein)
- RPS16 (ribosomal protein S16)
- HSPA5 (heat shock protein family A (Hsp70) member 5)
- HSP90B1 (heat shock protein 90 beta family member 1)
- TMSB10 (thymosin beta 10)
- SLC35F3 (solute carrier family 35 member F3)
- TRIO (trio Rho guanine nucleotide exchange factor)
- ACTN4 (actinin alpha 4)
- PTMA (prothymosin alpha)
- CD44 (CD44 molecule (IN blood group))
- TMEM123 (transmembrane protein 123)
- ERRFI1 (ERBB receptor feedback inhibitor 1)
- SEMA4B (semaphorin 4B)
- LOC112694756 (uncharaterized LOC112694756)
- SCD (stearoyl-CoA desaturase)
- ARL6IP1 (ARL6 interacting reticulophagy regulator 1)
- PGK1 (phosphoglycerate kinase 1)
- CANX (calnexin)
- PSMC4 (proteasome 26S subunit, ATPase 4)
- ACTG1 (actin gamma 1)
- EGFR (epidermal growth factor receptor)
- ATG7 (autophagy related 7)
- RPS24 (ribosomal protein S24)
- THSD4 (thrombospondin type 1 domain containing 4)
- MORF4L2 (mortality factor 4 like 2)
- S100A6 (S100 calcium binding protein A6)
- RPL4 (ribosomal protein L4)
- UBASH3B (ubiquitin associated and SH3 domain containing B)
- APP (amyloid beta precursor protein)
- KCNQ5 (potassium voltage-gated channel subfamily Q member 5)
- MYOF (myoferlin)
- EHBP1 (EH domain binding protein 1)
- HDLBP (high density lipoprotein binding protein)
- PDIA4 (protein disulfide isomerase family A member 4)
- BIRC6 (baculoviral IAP repeat containing 6)
- CALU (calumenin)
- CAVIN1 (caveolae associated protein 1)
- JPT2 (Jupiter microtubule associated homolog 2)
- SPAG9 (sperm associated antigen 9)
- PTTG1IP (PTTG1 interacting protein)
- TUBB (tubulin beta class I)
- FRMD5 (FERM domain containing 5)
- TM4SF1 (transmembrane 4 L six family member 1)
- AFAP1 (actin filament associated protein 1)
- WDR45B (WD repeat domain 45B)
- RPL27A (ribosomal protein L27a)
- MYL12A (myosin light chain 12A)
- CRIM1 (cysteine rich transmembrane BMP regulator 1)
- YWHAZ (tyrosine 3-monooxygenase/tryptophan 5-monooxygenase activation protein zeta)
- CTSD (cathepsin D)
- ZNF217 (zinc finger protein 217)
- DHX32 (DEAH-box helicase 32 (putative))
- VDAC1 (voltage dependent anion channel 1)
- TRPM7 (transient receptor potential cation channel subfamily M member 7)
- HSPG2 (heparan sulfate proteoglycan 2)
- RAD21 (RAD21 cohesin complex component)
- SDK1 (sidekick cell adhesion molecule 1)
- IGF1R (insulin like growth factor 1 receptor)
- TMSB4X (thymosin beta 4 X-linked)
- RNF213 (ring finger protein 213)
- ASAP1 (ArfGAP with SH3 domain, ankyrin repeat and PH domain 1)
- AHNAK2 (AHNAK nucleoprotein 2)
- FHL2 (four and a half LIM domains 2)
- GNB1 (G protein subunit beta 1)
- BMAL2 (basic helix-loop-helix ARNT like 2)
- HNRNPL (heterogeneous nuclear ribonucleoprotein L)
- ACSL4 (acyl-CoA synthetase long chain family member 4)
- H1-0 (H1.0 linker histone)
- RLF (RLF zinc finger)
- ZNF546 (zinc finger protein 546)
- RASAL2 (RAS protein activator like 2)
- S100A10 (S100 calcium binding protein A10)
- BLTP2 (bridge-like lipid transfer protein family member 2)
- RPS5 (ribosomal protein S5)
- ZCCHC7 (zinc finger CCHC-type containing 7)
- CD109 (CD109 molecule)
- KMT2A (lysine methyltransferase 2A)
- EEPD1 (endonuclease/exonuclease/phosphatase family domain containing 1)
- PDE10A (phosphodiesterase 10A)
- ARF1 (ARF GTPase 1)
- MTHFD1L (methylenetetrahydrofolate dehydrogenase (NADP+ dependent) 1 like)
- SLC25A36 (solute carrier family 25 member 36)
- CAV1 (caveolin 1)
- GNAS (GNAS complex locus)
- HMGA2 (high mobility group AT-hook 2)
- NF1 (neurofibromin 1)
- PRSS23 (serine protease 23)
- PJA2 (praja ring finger ubiquitin ligase 2)
- RAB1B (RAB1B, member RAS oncogene family)
- NPR2 (natriuretic peptide receptor 2)
- CARD18 (caspase recruitment domain family member 18)
- SHTN1 (shootin 1)
- HM13 (histocompatibility minor 13)
- WASF2 (WASP family member 2)
- NPAS2 (neuronal PAS domain protein 2)
- ENOSF1 (enolase superfamily member 1)
- PTPRF (protein tyrosine phosphatase receptor type F)
- BZW1 (basic leucine zipper and W2 domains 1)
- ANLN (anillin, actin binding protein)
